Organism: Mus musculus
Source: Enrichr library Gene Perturbations from GEO
Set type: genes differentially expressed after knockdown, knockout, mutation or overexpression of the named gene
Resource: http://www.ncbi.nlm.nih.gov/geo/

Up-regulated or higher (334):
Tomm5 Bcat1 Abcc1 Bud31 Actn4 Prps1 Spp1 Cfl1 Lrrfip1 Hnrnpf LOC100044627 Eif2b3 Mlf2 Syngr2 Idi1 Eif5a Ppa1 Eif3g Emp1 Ppp1ca Mat2a Anxa5 Ran Psmd14 Mrpl22
Ptgs2 Cks1b Nucleolin Clptm1l Arhgdib Ank Gps1 Pomp Tars1 Pgam1 Ugdh Tubb6 Cyc1 Ptgs1 Vcl Cd44 Rab7 Set Ybx3 Nop56 Glrx5 Hk2 Pum3 Imp3 Msmo1
Naf1 Serpine1 Uso1 Ivns1abp Glrx Pdpn Por A130040M12Rik Hmga1b Tubb5 Taf9 Ywhag Bccip Herpud1 Eif6 Tuba1a Rhoj Mrpl12 Socs5 Sqor Timp1 Sap18b Hsp90aa1 Ftsj3 AI506816
Dcaf13 Impdh2 Fosl1 Fbl Srm Cct7 Sec13 Utp4 Cct6a Rsl1d1 Eva1b Mdh2 Cav1 Spcs3 E430024C06RIK Nsun2 Gstp1 Plaur Niban2 Nars1 Rwdd4a Rrs1 Cyth3 Atic Tmed2
Srsf2 Sft2d1 Hsd17b12 Snx3 Atp1b3 Lrrc59 Kti12 Thbd Rheb Sec61a1 Rps23 Arpc4 Ddx21 Sdf2l1 Arpc2 Sat1 Ddx39a Chordc1 Pus7 Psmb5 Hspa5 Txnrd1 Tsr1 Sgk1 Actg1
Bag2 Apex1 Aprt Frmd4a Pfn1 Errfi1 Csnk2b Dusp4 Tsc22d1 S100a6 Arhgdia Parl Slc25a5 U2af1 Bms1 Hbegf Kcnn4 Gnl3 Manf Rai14 Ltv1 Sfr1 Eef1e1 Gm8225 Slc16a1
Wdr1 Erdr1x Mtcl1 Thbs1 Timm10 Serp1 Rars1 Fasn Sar1a Ago2 Ldha Mcfd2 Efhd2 Tomm20 BC023969 Wdr36 Got1 Gm5805 Hspd1 Ccl2 Hmga2 Fgf7 Pla2g4a Emg1 Ccl7
Ereg Erh Jagn1 Lhfpl2 Mthfd1l Cdk8 Ranbp1 Mrpl16 Gsto1 Ipo7 Slc7a1 Eps8 Lgals1 Arl6ip5 Acat2 Slpi Mtap Calr Snu13 Steap1 Anp32b Sec23b Rpl39 Kitl Dkc1
Gm11847 Cdk6 Grem2 Nudt4 Nolc1 Timm8a1 Itpripl2 Lyar Cebpd Arf4 Cbfb Pcna Oaf Asns Cycs Mmd Ccnyl1 Actb Twist2 Snx9 Dhx15 Eif1a Emc6 Cbr3 Eif2s1
Col6a3 P4hb Il1rl1 Ctps1 Cse1l Nid1 Tomm40 Esd Map2k3 Hsph1 Ptpn12 Rab21 Amd1 Aqp1 Sdc4 Tgif1 Phlda1 Gm9790 Eno1b Rbms1 Cacybp Hnrnpab Creld2 Mgat2 Pgk1
Gcsh Gja1 Ifi202b 1810055G02Rik Rcl1 Gm5526 Prmt1 Tpm4 Wdr74 Mrpl20 Fdps 1200015M12Rik F2r Azin1 Tnfrsf12a Mir100hg Psmb6 Uqcrc1 GM19420 Sar1b Timm23 Mt2 Pno1 Fcf1 Ak2
Cyp51 Bin3 Degs1 Atp5mc3 Cd9 Aimp2 Tuba1b Tnfaip2 Csf1 Nop58 Sqle Nop2 Septin9 Gapdh Psmc5 Gar1 Tm4sf1 Snhg4 Vcp Snrpb Phc2 Tmem120a Bzw1 Dusp6 Myc
Tuba4a Mrto4 Prkg2 3930401B19Rik C1qbp Sub1 Rpn1 Nhp2 Kpna2 Mak16 Rnf149 Cct3 Gclc Mybbp1a Eif4a1 Naa50 Abce1 Vdac2 Gm16374 ADSS Nrp1 Stip1 Acot9 AY036118 Tcp1
Atad3a Ccnd1 Eif3j1 Nus1 Slc35b1 Layn Nme1 Ier3 Sipa1l2

Down-regulated or lower (266):
Cst3, Cyp1b1, Eif4b, Zcchc24, Akr1c14, Add3, Arsa, AW549877, Gm10268, Pdlim2, Pdzrn3, Csgalnact1, Tspan4, Plpp3, Rps27a, Rpl7, Snai2, Atf5, Galnt18, Ackr3, H1f0, LOC100503721, Acadm, Dbp, Ubc,
Prss23, Rsph3b, Atraid, Zfp36l1, Pcbp2, Pdp1, Dctn2, Pcmtd2, Itm2b, Supt4b, Morf4l1-ps1, Ahnak2, Gm10335, Triobp, Tob1, C78339, Nrp2, Cstf2t, Klf9, Atp6v1a, Mettl9, Rpl14, Pdgfrb, Dtx4, Tspan6,
Snx2, Vim, Thbs2, Tceal9, Col1a2, Ndufa6, Mat2b, Mmp2, Ipo13, Tcp11l2, Slurp1, Srpx2, Snrnp27, Mxra8, Foxg1, Map1lc3b, Eef1b2, Ccng1, Clmp, Vgll3, Ifit2, Gstm1, Cnn2, Tns2, Rps10,
Eif3e, Gm11702, Eif4a2, Igfbp4, Egr1, Ugt1a10, Anxa1, Tax1bp3, Lpar1, Dpysl2, Prrx2, Naca, Rtraf, Vegfd, Serf2, Trp53inp1, Cald1, Neat1, Ly6a, Cox7a2l, Rps16-ps2, Etfa, Sned1, Rpl8, Rps15,
Col4a5, Gpsm2, Enc1, Insig2, Spart, Btf3, Pmp22, Ampd3, Rpl32, Asah1, Ehbp1, Rps24, Eif3f, Psap, Appl2, Pcdhga10, Ppp3ca, Npm1, Cd81, Plk2, Grn, Ccn5, Hadh, Pkd2, Comt,
Rnd3, Fzd2, Cdkn2c, Pisd-ps1, Rpl17-ps10, Tcf7l1, Txnip, Gas1, Mn1, Ddx5, Cops9, Nupr1, Ift46, Ftl1, Medag, Cavin3, Col6a1, Ech1, Bgn, Col5a2, Hmgn1, Cd34, Rnf167, Sema3c, Plin3,
Lpl, Ly6c1, Ndrg1, Uqcrh, Dcn, Lgr4, Ap3s1, Klf4, Pik3ip1, Dstn, Bicc1, Pdgfra, Rab9, Zyx, Gsn, Rgs2, Pisd-ps3, Rhob, B2m, Cyb5a, Morf4l1, Gm12508, Btg1, Sh3bgrl, Antxr2,
Col1a1, 3110039M20Rik, Gm10709, Gm12191, Pcolce, Efemp1, Rpl7a, Sqstm1, Ogn, Ypel3, Krt14, Ldlrad3, Cyp26b1, Idh1, Commd3, Scp2, Ctdsp2, Hspa1b, Col6a2, Abhd4, Rps27l, Bicd2, Adamts5, Adamts1, Vwa5a, 1110038B12Rik, Dusp1,
Snap47, Ephx1, Cbx6, LOC100503055, Eid1, Gadd45a, LOC630855, Selenop, 2410006H16Rik, Prkci, Lrrc58, Zfas1, Armcx2, Cat, Kctd9, Ubb-ps, Col3a1, Rpl27, Lgals9, Adam9, Gm10269, Bex3, Scara3, Pnp, Eif1,
Rpl10a, Rnh1, Snrpe, Fam13c, Ccng2, Sparc, Sh3d19, Rpl4, Rpl22, Emc3, Nfix, Atp5mj, Sp3, Srsf5, Rpl19, Mmp14, Pnrc2, Rpl36a, Rpl35a, Asap1, Cavin2, Sertad4, Akap12, Pnp2, Grb14,
Armcx3, Cdkn1a, Fhl2, H1f2, Tmem45a, Dynlt1a, Amotl2, Ndrg4, Spon2, Ubxn1, Marcks, F3, Jund, Cdon

Set: Mapk1 INHIBITION  (ERK inhibitor U0126) mouse GSE4739 sample 2429
Study: GSE4739
